Gene set: nortriptyline-6003
Species: Homo sapiens
Database: Enrichr library Old CMAP
Set type: genes differentially expressed after treatment with a drug or compound
Resource: http://www.broadinstitute.org/cmap/

Up-regulated or higher (100):
- ADAM22 (ADAM metallopeptidase domain 22)
- AQP3 (aquaporin 3 (Gill blood group))
- ARL4C (ARF like GTPase 4C)
- ATP1A2 (ATPase Na+/K+ transporting subunit alpha 2)
- ATP8A2 (ATPase phospholipid transporting 8A2)
- BATF3 (basic leucine zipper ATF-like transcription factor 3)
- BMP8A (bone morphogenetic protein 8a)
- BTN3A1 (butyrophilin subfamily 3 member A1)
- CACNB1 (calcium voltage-gated channel auxiliary subunit beta 1)
- CC2D1A (coiled-coil and C2 domain containing 1A)
- CCDC28B (coiled-coil domain containing 28B)
- CD8B (CD8 subunit beta)
- CEACAM3 (CEA cell adhesion molecule 3)
- CGA (glycoprotein hormones, alpha polypeptide)
- CLEC2B (C-type lectin domain family 2 member B)
- COL5A2 (collagen type V alpha 2 chain)
- CPA4 (carboxypeptidase A4)
- DDO (D-aspartate oxidase)
- DPY19L1P1 (DPY19L1 pseudogene 1)
- DRD2 (dopamine receptor D2)
- DSTYK (dual serine/threonine and tyrosine protein kinase)
- DTX3 (deltex E3 ubiquitin ligase 3)
- DUSP13B (dual specificity phosphatase 13B)
- DUSP4 (dual specificity phosphatase 4)
- EDN2 (endothelin 2)
- EGR1 (early growth response 1)
- EGR3 (early growth response 3)
- ENTREP1 (endosomal transmembrane epsin interactor 1)
- EPAS1 (endothelial PAS domain protein 1)
- ERCC2 (ERCC excision repair 2, TFIIH core complex helicase subunit)
- ESR2 (estrogen receptor 2)
- F2RL1 (F2R like trypsin receptor 1)
- FADS3 (fatty acid desaturase 3)
- FOSL2 (FOS like 2, AP-1 transcription factor subunit)
- FXYD2 (FXYD domain containing ion transport regulator 2)
- GAB1 (GRB2 associated binding protein 1)
- GYPB (glycophorin B (MNS blood group))
- HFE (homeostatic iron regulator)
- HLA-DOA (major histocompatibility complex, class II, DO alpha)
- HSPA6 (heat shock protein family A (Hsp70) member 6)
- HUWE1 (HECT, UBA and WWE domain containing E3 ubiquitin protein ligase 1)
- ICAM2 (intercellular adhesion molecule 2)
- INSIG1 (insulin induced gene 1)
- INSL5 (insulin like 5)
- IRS4 (insulin receptor substrate 4)
- ISG20 (interferon stimulated exonuclease gene 20)
- JRK (Jrk helix-turn-helix protein)
- KDSR (3-ketodihydrosphingosine reductase)
- KLF13 (KLF transcription factor 13)
- KLHL24 (kelch like family member 24)
- KLRD1 (killer cell lectin like receptor D1)
- LAMP1 (lysosome associated membrane protein 1)
- LOX (lysyl oxidase)
- LPAR4 (lysophosphatidic acid receptor 4)
- LPIN1 (lipin 1)
- LRRFIP1 (LRR binding FLII interacting protein 1)
- MAFF (MAF bZIP transcription factor F)
- MED25 (mediator complex subunit 25)
- MEF2D (myocyte enhancer factor 2D)
- MIR22HG (MIR22 host gene)
- MST1 (macrophage stimulating 1)
- MXD4 (MAX dimerization protein 4)
- NOVA2 (NOVA alternative splicing regulator 2)
- NPHS2 (NPHS2 stomatin family member, podocin)
- NSUN6 (NOP2/Sun RNA methyltransferase 6)
- PCSK7 (proprotein convertase subtilisin/kexin type 7)
- PIK3IP1 (phosphoinositide-3-kinase interacting protein 1)
- PLAU (plasminogen activator, urokinase)
- PLEKHA2 (pleckstrin homology domain containing A2)
- PLK3 (polo like kinase 3)
- PMFBP1 (polyamine modulated factor 1 binding protein 1)
- POLM (DNA polymerase mu)
- PRAMEF12 (PRAME family member 12)
- RBM12B (RNA binding motif protein 12B)
- RFTN1 (raftlin, lipid raft linker 1)
- RHBDD3 (rhomboid domain containing 3)
- RNASE4 (ribonuclease A family member 4)
- RP2 (RP2 activator of ARL3 GTPase)
- SBF1 (SET binding factor 1)
- SIGLEC9 (sialic acid binding Ig like lectin 9)
- SLC16A5 (solute carrier family 16 member 5)
- SLC35D1 (solute carrier family 35 member D1)
- SLC7A2 (solute carrier family 7 member 2)
- SLC9A3 (solute carrier family 9 member A3)
- SOCS6 (suppressor of cytokine signaling 6)
- SRRM2 (serine/arginine repetitive matrix 2)
- ST3GAL4 (ST3 beta-galactoside alpha-2,3-sialyltransferase 4)
- STAG3L4 (STAG3 cohesin complex component like 4 (pseudogene))
- SUGP1 (SURP and G-patch domain containing 1)
- TAS2R3 (taste 2 receptor member 3)
- TENT5C (terminal nucleotidyltransferase 5C)
- THOC5 (THO complex subunit 5)
- TRAK1 (trafficking kinesin protein 1)
- TRD (T cell receptor delta locus)
- TRIM2 (tripartite motif containing 2)
- VPS37A (VPS37A subunit of ESCRT-I)
- XRCC6 (X-ray repair cross complementing 6)
- ZBTB7A (zinc finger and BTB domain containing 7A)
- ZER1 (zyg-11 related cell cycle regulator)
- ZZEF1 (zinc finger ZZ-type and EF-hand domain containing 1)

Down-regulated or lower (100):
- LOC100288413
- ZBED1 (zinc finger BED-type containing 1)
- MOCS3 (molybdenum cofactor synthesis 3)
- CDC7 (cell division cycle 7)
- KLHL36 (kelch like family member 36)
- TMEM212 (transmembrane protein 212)
- MTNAP1 (mitochondrial nucleoid associated protein 1)
- TDRD1 (tudor domain containing 1)
- SGTA (small glutamine rich tetratricopeptide repeat co-chaperone alpha)
- RNF31 (ring finger protein 31)
- ZNF675 (zinc finger protein 675)
- FOXC1 (forkhead box C1)
- TBL3 (transducin beta like 3)
- WRN (WRN RecQ like helicase)
- H4C6 (H4 clustered histone 6)
- PYCR3 (pyrroline-5-carboxylate reductase 3)
- HAUS6 (HAUS augmin like complex subunit 6)
- RBL1 (RB transcriptional corepressor like 1)
- SUSD4 (sushi domain containing 4)
- IFI6 (interferon alpha inducible protein 6)
- MTERF3 (mitochondrial transcription termination factor 3)
- NIPAL2 (NIPA like domain containing 2)
- RPS17P5 (ribosomal protein S17 pseudogene 5)
- ZNF552 (zinc finger protein 552)
- XYLT2 (xylosyltransferase 2)
- NEDD4 (NEDD4 E3 ubiquitin protein ligase)
- GPR19 (G protein-coupled receptor 19)
- MANSC1 (MANSC domain containing 1)
- ADGRE5 (adhesion G protein-coupled receptor E5)
- NCAM2 (neural cell adhesion molecule 2)
- SECISBP2 (SECIS binding protein 2)
- CHST8 (carbohydrate sulfotransferase 8)
- ZNF492 (zinc finger protein 492)
- CHRM3 (cholinergic receptor muscarinic 3)
- MAST3 (microtubule associated serine/threonine kinase 3)
- SHARPIN (SHANK associated RH domain interactor)
- SETMAR (SET and mariner transposase domain methyltransferase)
- CRELD1 (CRELD disulfide isomerase 1)
- TRAPPC14 (trafficking protein particle complex subunit 14)
- FOCAD (focadhesin)
- TRAIP (TRAF interacting protein)
- KIAA0894
- EXO1 (exonuclease 1)
- MIS18BP1 (MIS18 binding protein 1)
- ACADSB (acyl-CoA dehydrogenase short/branched chain)
- PSMB10 (proteasome 20S subunit beta 10)
- NPL (N-acetylneuraminate pyruvate lyase)
- CUL9 (cullin 9)
- ATG16L1 (autophagy related 16 like 1)
- PP14571
- SUZ12P1 (SUZ12 pseudogene 1)
- MRNIP (MRN complex interacting protein)
- CYP1A1 (cytochrome P450 family 1 subfamily A member 1)
- PROS1 (protein S)
- ADGRG2 (adhesion G protein-coupled receptor G2)
- ALPK1 (alpha kinase 1)
- CBR4 (carbonyl reductase 4)
- HERC6 (HECT and RLD domain containing E3 ubiquitin protein ligase family member 6)
- USP27X (ubiquitin specific peptidase 27 X-linked)
- CHMP6 (charged multivesicular body protein 6)
- H2AC14 (H2A clustered histone 14)
- THNSL1 (threonine synthase like 1)
- ZNF428 (zinc finger protein 428)
- KIF15 (kinesin family member 15)
- RNPEPL1 (arginyl aminopeptidase like 1)
- BTD (biotinidase)
- CFD (complement factor D)
- NXPH4 (neurexophilin 4)
- LMNB1 (lamin B1)
- CCDC51 (coiled-coil domain containing 51)
- ZNF219 (zinc finger protein 219)
- ROM1 (retinal outer segment membrane protein 1)
- LHX6 (LIM homeobox 6)
- GUSBP3 (GUSB pseudogene 3)
- OTUB2 (OTU deubiquitinase, ubiquitin aldehyde binding 2)
- TTI1 (TELO2 interacting protein 1)
- BCL11B (BCL11 transcription factor B)
- NLRX1 (NLR family member X1)
- RPRD2 (regulation of nuclear pre-mRNA domain containing 2)
- PTDSS2 (phosphatidylserine synthase 2)
- SLC25A23 (solute carrier family 25 member 23)
- PHACTR4 (phosphatase and actin regulator 4)
- GPATCH2L (G-patch domain containing 2 like)
- ZNF862 (zinc finger protein 862)
- CORT (cortistatin)
- PKIA (cAMP-dependent protein kinase inhibitor alpha)
- CHEK2 (checkpoint kinase 2)
- TMUB2 (transmembrane and ubiquitin like domain containing 2)
- H1-4 (H1.4 linker histone, cluster member)
- WWC2 (WW and C2 domain containing 2)
- H3C2 (H3 clustered histone 2)
- XK (X-linked Kx blood group antigen, Kell and VPS13A binding protein)
- ZNF573 (zinc finger protein 573)
- SPINK5 (serine peptidase inhibitor Kazal type 5)
- RNF123 (ring finger protein 123)
- PRRG4 (proline rich and Gla domain 4)
- PTCD1 (pentatricopeptide repeat domain 1)
- GAMT (guanidinoacetate N-methyltransferase)
- NIP7 (nucleolar pre-rRNA processing protein NIP7)
- IFT22 (intraflagellar transport 22)
